Organism: Homo sapiens
Source: Enrichr library LINCS L1000 Chem Pert Consensus Sigs
Set type: genes differentially expressed after treatment with a drug or compound
Resource: https://maayanlab.cloud/sigcom-lincs/#/Download

Up-regulated or higher (249):
TTLL12, STIP1, BGN, GOLM1, MT1M, FKBP11, UGDH, TSPO, RHCG, S100A10, HPD, HSPA8, PIR, ASF1A, NDNF, HMOX1, AKR1B10, EPHX1, LYPD3, NQO2, RBKS, SMAD3, TSKU, GCLM, KRT6A,
SLC7A11, HK2, BIN1, PGF, ABCC1, LIMCH1, SFTPC, PLIN2, CDC42EP1, ABHD3, HPN, CERS2, SERPINH1, MCAM, OSMR, ACAA2, ARHGEF2, PLS3, KLF4, ITGB6, ABCC2, HSPB8, ABCB6, FOSL1, UPP1,
CD93, SLC16A6, ALDH3A1, BAG3, TCP1, CTSZ, SQSTM1, MBP, SHB, COBLL1, ZFP36, HERPUD1, ISLR, RETREG1, SEL1L3, SH3TC1, CA2, PCSK1N, HPCAL1, CDH19, SOWAHC, HOMER3, MYO1B, TXNRD1, GATAD2A,
IPO13, SFN, PHLDA2, SLC16A4, PMP22, MRPL18, HSPH1, ADGRG2, SPOCK1, LMAN2L, S100A7, GNAS, DSG3, ECM1, PCDH17, ADCY7, KDM5D, NRCAM, TRIB3, HSPA1A, PTPRD, ARMCX3, ABCB1, PLOD2, SLC75A1,
KEAP1, CHORDC1, DNAJB4, TGFBR2, BHMT2, TPD52, MLLT11, TFPI, HSPA6, KRT13, ENPEP, COXFA4L2, SLC2A10, CRYBG1, BAG2, MYC, CXCL8, SHMT1, FN1, EMP1, CSRP1, MFAP2, MMP7, RBMS1, ABHD4,
CYTL1, GLYAT, AMACR, MPDZ, KYNU, AFM, STAB1, SNX10, IMPA2, RBP4, TPK1, ANKRD12, KCNJ15, ME1, MPDU1, PARVB, CTSE, FMOD, P4HA2, CYP4F11, CXCL6, KRT17, SPRR3, NIT2, RHOB,
FOXC1, KRT5, IL6, NR0B1, DUSP2, S100A2, TM4SF1, CAPN2, KRT6B, UGT8, ANXA10, ALDH8A1, JMJD6, SPHK1, ENG, JUN, INHBE, FOXF2, AKR1C3, BAX, HSPB1, ERG, SERTAD2, RNF128, UCHL1,
PDZK1, PTPRK, DNAJB1, KRT19, WFDC1, CACYBP, TAF9, MYO1E, PFN2, EIF1AY, CDKN1A, RAB29, CLEC3B, KBTBD11, SMAGP, DUOX2, MT1F, TRIM16, TICAM1, FAM110B, RIDA, ADGRG6, ABLIM1, GABPB1, TACSTD2,
BLNK, HELZ, AHNAK, MAP7, SPRR2B, DNAJB2, GABARAPL1, TALDO1, PI3, FKBP10, VCAM1, COMT, HSPD1, WWTR1, PNOC, SELE, AKR1C1, TNFRSF1A, DNAJA1, HSP90AA1, TRIP6, TRIB1, PWWP3A, SPINK2, COPS7A,
KCNJ16, DDIT4, NDRG1, CBS, CRYAB, WNT5A, GADD45B, HSPA4L, UGT2A3, HSPE1, G6PD, CCT5, HSP90AB1, DDIT3, CES1, CHMP4A, COL6A2, VPS72, AKR1C2, EFNA1, ARC, HGD, BMP6, SLC48A1

Down-regulated or lower (243):
AASDHPPT, ACTG2, ADAMDEC1, ADD3, ADH1B, ADH5, ADIPOQ, AHCY, AHNAK2, AHSP, AKIRIN1, AKR7A2, ALCAM, ALDH2, AMIGO2, ANXA3, AOX1, APMAP, AREG, ASCL1, ASRGL1, ATP5IF1, ATP5ME, ATP6AP2, ATP6V1H,
B3GNT2, BAG5, BCL2L1, BIRC3, BTBD3, BTK, CCDC69, CCL8, CCN3, CCNB2, CCNF, CCNG1, CCNL2, CD36, CD38, CDC20, CDC25B, CDH1, CDK1, CDK11A, CETN2, CHCHD7, CHERP, CHGB, CHI3L1,
CHRDL1, CHST2, CILP, CLEC7A, CLGN, CLINT1, CNN1, COASY, CPB1, CPM, CSRP2, CTSC, CTSS, CTSV, CXCL10, CXCL11, CYP4B1, DDX42, DEPTOR, DLG5, DMD, DNAJB6, DPM3, EHF, EIF2S3,
EPCAM, ERBB3, EREG, ESR1, F2R, FABP4, FBLN1, FBXO11, FILIP1L, FOXN3, G0S2, GAS1, GBP1, GCH1, GNPTAB, GOLGA5, GPNMB, GRAMD2B, GREM1, GUK1, HERC5, HES1, HMBS, HMGB3, HMGCS2,
HS3ST3A1, HSD17B11, IDO1, IER3, IFITM1, IFITM2, IFITM3, IGFBP2, IGFBP5, IL33, IMP3, IRS1, ISG15, ITGA4, KCNK12, KCNK3, KCNQ1, KIF2C, KLF10, KLF5, KPNA2, KRT23, LGALS3BP, LGR5, LRIG1,
LRRC17, LRRN3, LTBP1, LY75, MAGEA12, MAGEA3, MAGEA6, MATN2, MEIS1, MEIS2, MFAP5, MID1, MLEC, MMD, MMP9, MOAP1, MREG, MRPS16, MTA1, MUC16, MX1, NAV2, NDP, NEK2, NFKBIA,
NPY, NR4A2, NSG2, NTS, NUPR1, NUSAP1, OAT, OSR2, OXTR, PCP4, PDK4, PDLIM3, PDZRN3, PEG10, PER2, PID1, PIP, PLA2G7, PLAT, PLCB1, PLIN1, POLE3, POSTN, PPOX, PPP1CB,
PPP2R5C, PRDX2, PRKAR2B, PRPF4, PTGER3, PTGS2, PTTG1, PUDP, PYGB, RAB4A, RAB9A, RAG1, RAP2C, RARRES1, RBM3, RBP1, RCAN1, RDH14, RFK, RGS13, RGS4, ROBO1, RPP38, RRS1, RSL1D1,
SAMSN1, SCGB2A1, SERPINB7, SESN1, SFRP1, SLC35E2B, SORL1, SOX4, SPRY2, ST6GALNAC5, SYT1, TACC1, TARDBP, TFF3, TFRC, TGFB1I1, THBS1, TIMM9, TIPARP, TKTL1, TM7SF2, TMC5, TMEM158, TMEM164, TMOD1,
TMPRSS3, TMX4, TOB1, TOP2A, TRIB2, TXNIP, UCP2, UTP3, VPS13C, VSNL1, WFDC2, WT1, XK, ZBTB18, ZDHHC11, ZNF185, ZNF226, ZW10

Gene set: AT-SUMO-1
